# Macrophage And Microglia Genes Up-Regulated After Activation PMID15579277

Organism: Homo sapiens
Source: Enrichr library HDSigDB Human 2021
Set type: gene signatures collected for Huntington's disease research
Resource: https://www.hdinhd.org/

Genes (209):
ABCC3, AKR1C1, AKR1C2, AKR1C3, AKR1C4, ALDH1A2, ALOX5, ALOX5AP, AOC2, APEX1, ARF6, ART3, ASB4, BID, BOLA2, BOLA2B, BOP1, BRCA2, BRD4, BUB1, BUD23, CAMK1, CAMK2G, CARD10, CCL2,
CCL4, CCL4L1, CCL4L2, CCL7, CCL8, CCN1, CD163, CDC5L, CFH, CFI, CLDN9, CLIC5, CNP, COL13A1, COL4A6, COMP, CORO1A, COX6B1, CXCL5, CXCL6, CYLD, DFFA, DHCR24, DRG1, DYNC1LI2,
ELOA, ENTPD5, ERBB3, ETV5, F3, FADS1, FARS2, FAT1, FCGR3A, FCGR3B, FGL2, FLT1, FN1, FOS, FRAT2, FSCN2, FUBP1, GABPB1, GATA1, GBP1, GBP2, GBP3, GBX1, GCH1, GLMN,
GTF2A1, GUCA2A, H2AC4, H2AC8, HBEGF, HES2, HK3, HMX1, HTR7, HUWE1, ID1, IFI35, IFNA1, IFNA10, IFNA13, IFNA14, IFNA16, IFNA17, IFNA2, IFNA21, IFNA4, IFNA5, IFNA6, IFNA7, IFNA8,
IGFBP5, IGHD, IGHG1, IGHG2, IGHG3, IGHG4, IGHM, IL10RA, IL7R, INTS9, IRF4, IRS2, ITGA9, JUNB, KCNJ15, LAS1L, LDHA, LTB, LYN, MAOA, MAP1A, MAP3K8, MKNK2, MMP12, MMP7,
MRC1, MT1X, MT2A, MYL4, NAIP, NCF4, NFATC4, NFRKB, NR1D2, NTRK3, OLFML2B, OLR1, PAK5, PDE6A, PDGFRA, PHLDA1, PKMYT1, PLA2G4A, PLAUR, PLOD2, PPP2R1B, PPP2R3A, PRPF6, PRRC1, PTAFR,
PTGER3, PTOV1, PTPN2, PTPN22, PTPN7, PVALB, RAD23A, RASGRP3, RB1, RBPMS, RGR, RNASE1, RPE65, RRP12, RTN1, RUNX3, S100A8, S100A9, SAMD14, SCAPER, SCG2, SCG5, SERPINA1, SKAP2, SKIL,
SLC11A1, SLC15A1, SLC16A3, SLC31A2, SLC39A8, SLCO2B1, SMAD7, SNRPC, SNX29, SNX29P2, SP100, SRPX2, SSBP1, STK17B, SUPT6H, TFEB, TGFBI, TGM2, THBS2, THRB, TIMP1, TNFRSF8, TPM2, TRAF2, TRPV6,
TSPYL2, TUSC3, VAMP5, VAPB, VDR, VEGFA, WDR73, WEE1, ZKSCAN5

Study: PMID:15579277
